# AKAP1

Organism: Homo sapiens
Source: CM4AI KOLF21J CRISPRi Gene Perturbation Atlas, Harmonizome

Up-regulated genes (235):
AADACL3, ABCC11, ACP4, ACR, ACVRL1, ADAMTS20, ADAMTS8, AGR2, ALDH3B1, ALG5, ANKHD1, ANKRD30B, ANKRD33, ANKRD34A, ANKS4B, ANXA10, AP3S2, APOL1, AQP6, AQP8, ARHGEF5, ASB11, ASPA, AVEN, AWAT2,
BEST3, C10orf53, C1orf232, C1orf74, C1QTNF12, C3orf85, C9, C9orf152, CAB39, CABP2, CAPN8, CAPN9, CCDC178, CCDC197, CCNI2, CD5, CDKN2B, CEACAM16, CELF3, CES1, CFAP20DC, CHI3L2, CHRDL2, CHRM4, CIAO2B,
CIMIP7, CLEC18B, CLEC20A, CLEC9A, CPA1, CPSF4L, CTAGE9, CXCL13, CXCR5, CYLC2, CYP26C1, CYTH4, DCST2, DMP1, DMRTC1B, DOP1A, DPPA5, DSG1, ECM1, EDN2, EFCC1, EHF, EIF4EBP3, ELAVL4, EPOP,
EPPIN, ERICH4, ERVFRD-1, ESD, FAM240A, FAM9C, FCMR, FGFBP2, FOXD3, FUT9, GALP, GFPT2, GFRA2, GH1, GJB1, GJD4, GLP2R, GOLGA2, GPR27, GPR35, GRIA2, GSS, GSTO2, GSTT4, GTF2H2,
GTF2H5, H2BW1, HEMGN, HOPX, HTR6, IFFO1, IGFL3, IL16, IL17B, IL1A, IL5, IL9R, INTS15, ISL2, ITGAM, KATNIP, KCNK3, KCNT1, KIF12, KLK12, LILRB3, LORICRIN, LRG1, LTF, MAB21L1,
MAGEA12, MAPK15, MDH1B, MERTK, MGAM2, MGAT3, MISP, MRC1, MUSK, NAA15, NANOS2, NDP, NEK4, NMBR, NOCT, NOD2, NPPB, NPY5R, NT5C1A, NT5C1B, NUGGC, ODF1, OLAH, OR10AG1, OR2AG1,
OR4K1, OR5B2, OR5P3, OR8A1, OXER1, P2RX2, P2RY13, PALMD, PCDHGB3, PCDHGC4, PGC, PITX3, PLA2G2A, PLCZ1, PNMA6F, PTPRN2, QTGAL, RAB40A, RAD51AP2, RAPGEF6, RASIP1, RBM41, RNF148, S100PBP, SACS,
SAG, SDR9C7, SH2D1B, SIM2, SIX2, SLC22A24, SLC22A7, SLC25A31, SLC38A3, SMYD4, SPAAR, SPINK9, SPNS3, STMN4, STX16, SYN3, TAF2, TAS2R40, TBC1D26, TBCD, TBX1, TCP11, TEX101, TEX38, TFPI2,
TLK1, TMEM151A, TMEM248, TMEM52B, TMEM86B, TNFRSF14, TNNI2, TREX2, TSHZ1, TSLIG1, TSPAN1, TSSK4, TUBB8B, UBE2U, UBR5, UGT2B7, UNC5D, UNK, UPB1, URAD, VAV1, VSIG10, VSX1, VWA5B1, WDR38,
WNT11, ZBTB4, ZC3H11B, ZFHX2, ZNF467, ZNF534, ZNF543, ZNF628, ZNF630, ZP1
